Benzofuran
Homo sapiens, Enrichr library LINCS L1000 Chem Pert Consensus Sigs

Set type: genes differentially expressed after treatment with a drug or compound
Resource: https://maayanlab.cloud/sigcom-lincs/#/Download

Up-regulated or higher (245):
S100A12, MCFD2, ELANE, ACAT2, NSG1, TM4SF1, MTCL1, WWTR1, KANK1, DEFB1, PRPF4, IFIT3, PRF1, MPZL2, UGCG, APOBEC3G, TFPI2, SYT1, GZMB, BICC1, YKT6, CST7, CAV1, SMYD2, HMGN3,
SERPINE2, CRCT1, KLK11, HBD, LYZ, ADGRG6, MPO, EIF1AY, LDB2, IFI44, HLA-C, TBC1D9B, IGFBP2, ASAP1, IGFBP4, SPRR1A, S100A9, TFRC, AZU1, GALNT3, CEACAM6, CLU, KLHL21, NMU, NDC80,
SFRP1, KLK7, LEPR, G3BP2, CAV2, NLRP2, IARS2, RIPOR2, WT1, EOGT, FBXO5, ANXA1, PPP1R3C, DNAJA3, PLBD1, MAD2L1, CD96, TLR4, SNAP25, CSTA, PROM1, TSPAN13, SVIL, MAPK1, NT5E,
TXNIP, IDO1, RBP1, SORL1, GYPC, PCP4, AQP3, CDC20, TFPI, RACGAP1, PLCB1, PRTN3, TACSTD2, VWF, SLC7A1, USP1, ANP32E, MAOB, HAT1, GLS, PENK, SLC6A14, CXCL9, MX1, LPAR6,
APOBEC3B, LY6D, MNDA, IFI44L, VSNL1, TARP, P2RY14, SERPINB3, GSTA1, CLCA2, FBXO11, PTHLH, ST6GALNAC5, PITPNC1, KRT13, ISG15, MALL, SPRR1B, ADI1, ALDOC, IMPA2, LIPA, KLK8, OLFM4, WDR1,
TGFA, CXCL6, FABP5, MYBL1, JCHAIN, CX3CL1, PHLDA1, BCL2A1, CFI, EREG, ERLIN1, SIAH2, RSAD2, TAP1, TMPRSS11D, MX2, CST3, GALNT14, MANSC1, P4HB, PEG3, CA12, BID, AK4, CCNA2,
RPS4Y1, CYP51A1, MS4A3, PRG2, HERC6, TGM2, XCL1, SMS, CCL5, CCL20, ACSL4, LCN2, DLK1, LGALS3, SMC5, S100A7, PSPH, ZNF512B, VLDLR, AHSP, MSH2, RAB38, BIRC5, SLC24A3, SPRR3,
TMX4, ITGAE, MCM6, PLAAT4, APOBEC3A, TFAP2C, EPHA3, SOAT1, RHCG, DEFA4, MSMO1, FBXO21, CTSC, PRNP, CFLAR, LSM5, MAGED1, SCML1, PTGDS, PDGFC, YWHAH, SCGB1A1, DCLK1, HOPX, KLK10,
CLC, NOTCH2, MTAP, RNASE2, MEIS2, RNASE3, DCK, ZNF468, CTSG, ZNF750, LGALS3BP, TRIM14, TXK, STAT1, LAPTM4B, CXCL11, IL1RN, JAG1, STEAP1, CHI3L1, CCK, TLR3, ALDH1A1, SLC16A4, TNFSF10,
CITED2, IFIT1, GABRP, CYP1B1, CTSH, CXCL13, KYNU, NBL1, NCK1, LY96, PLK2, DKK1, CPA3, SPINT2, MMP7, SMARCA1, PLEK, ADRB2, PLAC8, MYD88

Down-regulated or lower (242):
ARHGEF10, PFKFB3, LOXL2, ITGB4, FCGBP, MAN1C1, FBLN2, TFF3, ABAT, ACOT13, CDK16, TWIST1, KCNN3, FABP1, SPON1, NAT9, SEMA6A, NFAT5, LAMB1, DACH1, PMAIP1, MXRA5, HTRA2, TOR1A, BHLHE41,
TARDBP, EXPH5, SOX4, RGS2, COL9A3, ATP1B2, CXCL14, RRP8, VSIG4, FGF1, CD79B, NFATC1, PLA2G2A, CDH17, NUP85, KRT20, AGR2, C1QTNF3, LIMCH1, ANXA5, MEF2C, SLC26A2, STAG3, HMOX1, HLX,
BRD2, MAP7, MBNL2, CDK6, CDK5RAP3, NSA2, GPRC5A, VIL1, MAPRE2, LAPTM5, INPPL1, LRRC15, MUC2, INHBA, DDX17, GRIA2, WDR19, LUC7L, IL17RB, LGALS4, ANOS1, CXCL3, MAGEA6, KIF1C, CASK,
OLFML2B, PNKP, CD163, MFHAS1, TSC22D2, HMGCS2, KRT17, HLA-DQA1, HTATIP2, NCOR2, RBP4, PXDN, CPS1, APLNR, RABEP2, MYO6, UPK3B, COMMD3, ECI2, ASPN, BGN, PALLD, RGS16, KLF13, RBM34,
CXCL2, SPINK1, TMEM176B, CCN2, CST1, TCIM, BTG2, NADSYN1, EIF5, ST6GAL1, GOLIM4, PLA2G4C, SQSTM1, ABLIM1, COLEC12, NINJ2, PODXL, PPFIA1, HSPA6, THBS2, PCDH9, HEY1, PTPRD, SLC2A10, DACT1,
ASS1, MRPS16, MTUS1, BAALC, TRIM2, GAB2, CLIC4, MFAP2, ZNF195, DNAJC6, AEBP1, TRO, LGR5, CD14, CLCA1, SOX9, NOX1, NNMT, NOTCH1, CD79A, PAN2, BEX1, CXADR, ZC2HC1A, DNAJB2,
MAN2C1, ACKR3, L1CAM, GSDMB, SDC2, COL9A2, KIF1B, ABHD2, ABCG1, CGA, TF, MMP11, ATF3, ID3, SATB1, GUCA2A, KIF1A, RGCC, FMOD, PFKM, ALDH6A1, NEBL, TFF1, CLNS1A, ZIC1,
SCN3A, MAGEA3, PCK1, EGR1, DGAT1, E2F2, TUBB2B, TENM3, LHPP, ANKRD11, MAPT, LRRN3, EFNA1, OXA1L, NDUFAF3, MAGEA1, PLEKHB1, NOP53, TNNT1, TNFRSF10B, WSB1, KLF9, LRP4, RHOBTB3, GFAP,
COL5A1, BPHL, NRCAM, INSM1, BASP1, RYBP, HLA-DMB, ARHGEF40, SEMA3B, DDIT4, KRT7, SLC39A14, F13A1, ADH5, TDO2, KLHL24, PCCB, SCGB2A2, RUNX1, SLC35D1, CHD7, DST, FAM50A, GADD45B, GPX1,
PAX5, SRPX2, SIK1, MKNK1, LMO3, SRSF5, TMEM176A, JUNB, PPIG, EMP1, SERPING1, AGO3, ADH1B, SPINK4, CD9, VPS72, GALNT7
